# CPC005 A375 24H-bvt 948-10.0

Organism: Homo sapiens
Source: Enrichr library LINCS L1000 Chem Pert
Set type: genes differentially expressed after treatment with a drug or compound
Resource: https://clue.io/

Up-regulated or higher (174):
NT5C, APMAP, HLA-DRA, ALG8, FBXL12, ITGBL1, AASS, HEATR1, PGGT1B, PSME4, ZNHIT2, UCP3, UBQLN2, CDC14B, GSAP, LSM7, ATP2A3, ARHGAP22, UTP14A, NOX4, BRD3OS, LAMA2, PIP, NPHP1, PPFIBP2,
CAPN10, SIRT3, PRRC2A, CD44, KCNQ2, BTF3P11, WSB1, AQP1, TAPBPL, FOXC2, MAB21L1, PPP2R5D, NR3C1, ZNF783, PIP4K2A, PTPN14, PTMA, ENDOU, AOX1, CAP2, IL16, RPL3, PRCP, TMEM230, QKI,
INPP5B, PARD3, KERA, LYST, FAIM, LHX1, NR4A2, CEP104, MPP3, KCND2, IDS, NR0B1, CCR9, ASAH1, CLIP1, FLJ42627, ZNF79, CLCNKB, MAPRE3, ATG3, TGFB2, DCAF11, PRPF40A, TM6SF1, PLCE1,
PSMA2, NPTN, NR0B2, TCF3, ARHGAP35, OTOF, AURKA, TFPI, TAX1BP1, CPD, IKZF1, PRAMEF11, KRT6A, RNF19B, ATP5F1D, KLHL26, CEP76, CALU, MTERF3, CPNE6, ARHGAP28, DICER1, ITGA7, CCL25, ARSD,
MAP4K1, NUMA1, IRF7, CPOX, WASHC3, NCKAP1, CDC42EP1, OR7A5, ITGB5, PTK2B, MYCBP, OCEL1, NABP1, NPHS1, GPR22, ZNHIT6, CMAS, ARL6IP4, RGS10, CCDC59, C11orf71, CAST, TBC1D1, APBB2, SPICE1,
MARS1, DCSTAMP, RAB11B, TM4SF1, ZNF512B, ALDH7A1, ARL6IP1, CCND2, GABBR2, CCND1, IGHM, RGS9, LAP3, PATJ, ASPN, PAX4, LAIR2, ADCY2, PPP3R1, HSP90B1, SMNDC1, REEP4, KLHL35, IL12A, PRDX2,
INTS9, CYP2E1, IKBKB, OGFRL1, RNGTT, ZNF33B, LSM14A, DSN1, KDM4A, AKR1B1, GLRX, MAGI1, ZNF10, ENPP1, SIGLEC8, HEMK1, NPHP4, PPIA, PRAMEF12, BIN1, ARHGAP19, MEAK7, PPP1CA, IPO7

Down-regulated or lower (123):
- DRAP1 (DR1 associated protein 1)
- TOR1A (torsin family 1 member A)
- SLC35F6 (solute carrier family 35 member F6)
- BTC (betacellulin)
- ATP5MJ (ATP synthase membrane subunit j)
- CHEK2 (checkpoint kinase 2)
- CCR3 (C-C motif chemokine receptor 3)
- ASB1 (ankyrin repeat and SOCS box containing 1)
- TFDP1 (transcription factor Dp-1)
- CCL13 (C-C motif chemokine ligand 13)
- ATXN10 (ataxin 10)
- CPNE3 (copine 3)
- GPATCH8 (G-patch domain containing 8)
- C2 (complement C2)
- RPL23AP7 (ribosomal protein L23a pseudogene 7)
- ADCY2 (adenylate cyclase 2)
- AKR1C1 (aldo-keto reductase family 1 member C1)
- FGFR3 (fibroblast growth factor receptor 3)
- HMG20B (high mobility group 20B)
- ADGRB3 (adhesion G protein-coupled receptor B3)
- EIF5A2 (eukaryotic translation initiation factor 5A2)
- H2BC8 (H2B clustered histone 8)
- TNFRSF4 (TNF receptor superfamily member 4)
- TOP2A (DNA topoisomerase II alpha)
- ADO (2-aminoethanethiol dioxygenase)
- SCP2 (sterol carrier protein 2)
- DDR1 (discoidin domain receptor tyrosine kinase 1)
- DLK2 (delta like non-canonical Notch ligand 2)
- ATF7IP (activating transcription factor 7 interacting protein)
- ATXN7L1 (ataxin 7 like 1)
- CTNNA1 (catenin alpha 1)
- MAPKAPK5 (MAPK activated protein kinase 5)
- FOS (Fos proto-oncogene, AP-1 transcription factor subunit)
- ELMO1 (engulfment and cell motility 1)
- SPDEF (SAM pointed domain containing ETS transcription factor)
- ESS2 (ess-2 spliceosome associated protein)
- CSPG4 (chondroitin sulfate proteoglycan 4)
- FAHD2A (fumarylacetoacetate hydrolase domain containing 2A)
- CPSF1 (cleavage and polyadenylation specific factor 1)
- DAXX (death domain associated protein)
- CPNE1 (copine 1)
- DEPDC5 (DEP domain containing 5, GATOR1 subcomplex subunit)
- DAAM2 (dishevelled associated activator of morphogenesis 2)
- CSNK2A1 (casein kinase 2 alpha 1)
- JMJD6 (jumonji domain containing 6, arginine demethylase and lysine hydroxylase)
- AAGAB (alpha and gamma adaptin binding protein)
- HROB (homologous recombination factor with OB-fold)
- ALOX5AP (arachidonate 5-lipoxygenase activating protein)
- CRHR2 (corticotropin releasing hormone receptor 2)
- EBP (EBP cholestenol delta-isomerase)
- BABAM2 (BRISC and BRCA1 A complex member 2)
- PLEKHM1 (pleckstrin homology and RUN domain containing M1)
- ACOT7 (acyl-CoA thioesterase 7)
- RPN1 (ribophorin I)
- EVA1B (eva-1 homolog B)
- HFE (homeostatic iron regulator)
- GINS1 (GINS complex subunit 1)
- NIBAN1 (niban apoptosis regulator 1)
- IGFBP1 (insulin like growth factor binding protein 1)
- CASP2 (caspase 2)
- FAM50A (family with sequence similarity 50 member A)
- IL1B (interleukin 1 beta)
- ABCF3 (ATP binding cassette subfamily F member 3)
- CEP57 (centrosomal protein 57)
- RTN2 (reticulon 2)
- NPRL2 (NPR2 like, GATOR1 complex subunit)
- CMAHP (cytidine monophospho-N-acetylneuraminic acid hydroxylase, pseudogene)
- ATXN1 (ataxin 1)
- PGM1 (phosphoglucomutase 1)
- ATP5MG (ATP synthase membrane subunit g)
- COL1A1 (collagen type I alpha 1 chain)
- CSTF1 (cleavage stimulation factor subunit 1)
- SIRAL2 (SIR2 antiphage like 2)
- RAB4A (RAB4A, member RAS oncogene family)
- NGRN (neugrin, neurite outgrowth associated)
- CTNND1 (catenin delta 1)
- H2AC8 (H2A clustered histone 8)
- EGFR (epidermal growth factor receptor)
- CRHR1 (corticotropin releasing hormone receptor 1)
- CYP1A1 (cytochrome P450 family 1 subfamily A member 1)
- STAT5B (signal transducer and activator of transcription 5B)
- NT5DC2 (5'-nucleotidase domain containing 2)
- CLXN (calaxin)
- ARHGEF2 (Rho/Rac guanine nucleotide exchange factor 2)
- PCNX4 (pecanex 4)
- RPP38 (ribonuclease P/MRP subunit p38)
- KIF14 (kinesin family member 14)
- PSME2 (proteasome activator subunit 2)
- ARHGAP25 (Rho GTPase activating protein 25)
- CDK10 (cyclin dependent kinase 10)
- CISD1 (CDGSH iron sulfur domain 1)
- CASP3 (caspase 3)
- ST3GAL5 (ST3 beta-galactoside alpha-2,3-sialyltransferase 5)
- OXCT1 (3-oxoacid CoA-transferase 1)
- APPBP2 (amyloid beta precursor protein binding protein 2)
- CYBB (cytochrome b-245 beta chain)
- UBE2J1 (ubiquitin conjugating enzyme E2 J1)
- FERMT2 (FERM domain containing kindlin 2)
- CHEK1 (checkpoint kinase 1)
- ECEL1 (endothelin converting enzyme like 1)
- ADRB3 (adrenoceptor beta 3)
- FARS2 (phenylalanyl-tRNA synthetase 2, mitochondrial)
- KHDC4 (KH domain containing 4, pre-mRNA splicing factor)
- GYG2 (glycogenin 2)
- CALM1 (calmodulin 1)
- ETV5 (ETS variant transcription factor 5)
- AIMP2 (aminoacyl tRNA synthetase complex interacting multifunctional protein 2)
- FAS (Fas cell surface death receptor)
- RAB31 (RAB31, member RAS oncogene family)
- CDK19 (cyclin dependent kinase 19)
- PPIG (peptidylprolyl isomerase G)
- GFI1B (growth factor independent 1B transcriptional repressor)
- ABCD1 (ATP binding cassette subfamily D member 1)
- DYRK1B (dual specificity tyrosine phosphorylation regulated kinase 1B)
- ATP6V1D (ATPase H+ transporting V1 subunit D)
- NTRK2 (neurotrophic receptor tyrosine kinase 2)
- CABP1 (calcium binding protein 1)
- HBQ1 (hemoglobin subunit theta 1)
- TSPAN3 (tetraspanin 3)
- YJU2 (YJU2 splicing factor homolog)
- SRC (SRC proto-oncogene, non-receptor tyrosine kinase)
- FDFT1 (farnesyl-diphosphate farnesyltransferase 1)
- CLIC4 (CLIC family member 4)
